Gene list: CPC006 HCC15 6H-as605240-10.0
Species: Homo sapiens
Database: Enrichr library LINCS L1000 Chem Pert
Set type: genes differentially expressed after treatment with a drug or compound
Resource: https://clue.io/

Up-regulated or higher (75):
- IGF1R (insulin like growth factor 1 receptor)
- HUS1 (HUS1 checkpoint clamp component)
- DPF2 (double PHD fingers 2)
- CRB1 (crumbs cell polarity complex component 1)
- NPHP4 (nephrocystin 4)
- FBXO7 (F-box protein 7)
- JAG2 (jagged canonical Notch ligand 2)
- CCDC86 (coiled-coil domain containing 86)
- PPP2R5D (protein phosphatase 2 regulatory subunit B'delta)
- TALDO1 (transaldolase 1)
- NUP210 (nucleoporin 210)
- KIAA0509
- ATP6V1G1 (ATPase H+ transporting V1 subunit G1)
- BABAM2 (BRISC and BRCA1 A complex member 2)
- IQCK (IQ motif containing K)
- HMBS (hydroxymethylbilane synthase)
- DHX9 (DExH-box helicase 9)
- HUNK (hormonally up-regulated Neu-associated kinase)
- OR7A5 (olfactory receptor family 7 subfamily A member 5)
- KCND3 (potassium voltage-gated channel subfamily D member 3)
- PGGHG (protein-glucosylgalactosylhydroxylysine glucosidase)
- LHCGR (luteinizing hormone/choriogonadotropin receptor)
- AP1S1 (adaptor related protein complex 1 subunit sigma 1)
- RPS6KB1 (ribosomal protein S6 kinase B1)
- P2RY13 (purinergic receptor P2Y13)
- PPP1R13L (protein phosphatase 1 regulatory subunit 13 like)
- DEFB1 (defensin beta 1)
- SOS2 (SOS Ras/Rho guanine nucleotide exchange factor 2)
- CCND2 (cyclin D2)
- KNG1 (kininogen 1)
- IL17RC (interleukin 17 receptor C)
- RABGAP1L (RAB GTPase activating protein 1 like)
- XK (X-linked Kx blood group antigen, Kell and VPS13A binding protein)
- TAF1A (TATA-box binding protein associated factor, RNA polymerase I subunit A)
- ANAPC5 (anaphase promoting complex subunit 5)
- GAPDH (glyceraldehyde-3-phosphate dehydrogenase)
- IL16 (interleukin 16)
- RAD50 (RAD50 double strand break repair protein)
- MAP2K2 (mitogen-activated protein kinase kinase 2)
- ASB4 (ankyrin repeat and SOCS box containing 4)
- ARID4B (AT-rich interaction domain 4B)
- PTMA (prothymosin alpha)
- PKLR (pyruvate kinase L/R)
- MOG (myelin oligodendrocyte glycoprotein)
- TANC2 (tetratricopeptide repeat, ankyrin repeat and coiled-coil containing 2)
- RFPL2 (ret finger protein like 2)
- UBR7 (ubiquitin protein ligase E3 component n-recognin 7)
- NCR3 (natural cytotoxicity triggering receptor 3)
- ASPN (asporin)
- PGAM1 (phosphoglycerate mutase 1)
- ATXN10 (ataxin 10)
- ANXA2P1 (annexin A2 pseudogene 1)
- LAMP2 (lysosome associated membrane protein 2)
- ALG6 (ALG6 alpha-1,3-glucosyltransferase)
- GATA4 (GATA binding protein 4)
- RELB (RELB proto-oncogene, NF-kB subunit)
- NBR1 (NBR1 autophagy cargo receptor)
- GZMH (granzyme H)
- PGGT1B (protein geranylgeranyltransferase type I subunit beta)
- PNMA2 (PNMA family member 2)
- ITPR1 (inositol 1,4,5-trisphosphate receptor type 1)
- CHAC1 (ChaC glutathione specific gamma-glutamylcyclotransferase 1)
- MEAK7 (MTOR associated protein MEAK7)
- DNMT1 (DNA methyltransferase 1)
- KCNJ13 (potassium inwardly rectifying channel subfamily J member 13)
- RPL18 (ribosomal protein L18)
- FOXM1 (forkhead box M1)
- KCNH6 (potassium voltage-gated channel subfamily H member 6)
- ATG5 (autophagy related 5)
- IFT74 (intraflagellar transport 74)
- NPRL3 (NPR3 like, GATOR1 complex subunit)
- MTMR7 (myotubularin related protein 7)
- PCLAF (PCNA clamp associated factor)
- MEIS3P1 (Meis homeobox 3 pseudogene 1)
- SYNRG (synergin gamma)

Down-regulated or lower (66):
- ABCC6 (ATP binding cassette subfamily C member 6)
- ABCC8 (ATP binding cassette subfamily C member 8)
- ACYP2 (acylphosphatase 2)
- ADCK2 (aarF domain containing kinase 2)
- ADM (adrenomedullin)
- ADRB3 (adrenoceptor beta 3)
- ALDH3A1 (aldehyde dehydrogenase 3 family member A1)
- AMACR (alpha-methylacyl-CoA racemase)
- AMZ2 (archaelysin family metallopeptidase 2)
- AP1M2 (adaptor related protein complex 1 subunit mu 2)
- APBB2 (amyloid beta precursor protein binding family B member 2)
- APOA1 (apolipoprotein A1)
- ARHGAP25 (Rho GTPase activating protein 25)
- ASAP3 (ArfGAP with SH3 domain, ankyrin repeat and PH domain 3)
- ASS1 (argininosuccinate synthase 1)
- ATF7IP (activating transcription factor 7 interacting protein)
- ATOX1 (antioxidant 1 copper chaperone)
- B4GALT7 (beta-1,4-galactosyltransferase 7)
- BCR (BCR activator of RhoGEF and GTPase)
- BHLHE40 (basic helix-loop-helix family member e40)
- BMP2K (BMP2 inducible kinase)
- C6orf120 (chromosome 6 open reading frame 120)
- CA4 (carbonic anhydrase 4)
- CA5BP1 (carbonic anhydrase 5B pseudogene 1)
- CCL19 (C-C motif chemokine ligand 19)
- CD33 (CD33 molecule)
- CDKN2A (cyclin dependent kinase inhibitor 2A)
- CEACAM5 (CEA cell adhesion molecule 5)
- CFAP20 (cilia and flagella associated protein 20)
- CHMP1B (charged multivesicular body protein 1B)
- CHRNG (cholinergic receptor nicotinic gamma subunit)
- CIB2 (calcium and integrin binding family member 2)
- CNPY2 (canopy FGF signaling regulator 2)
- COL8A1 (collagen type VIII alpha 1 chain)
- CPNE6 (copine 6)
- CREM (cAMP responsive element modulator)
- CTBP2 (C-terminal binding protein 2)
- CUL9 (cullin 9)
- DCAF8 (DDB1 and CUL4 associated factor 8)
- DHRS12 (dehydrogenase/reductase 12)
- DHRS2 (dehydrogenase/reductase 2)
- DNAH17 (dynein axonemal heavy chain 17)
- DOCK6 (dedicator of cytokinesis 6)
- DPT (dermatopontin)
- DSCR4 (Down syndrome critical region 4)
- DUT (deoxyuridine triphosphatase)
- FAM149B1 (family with sequence similarity 149 member B1)
- FFAR2 (free fatty acid receptor 2)
- FN1 (fibronectin 1)
- G6PC2 (glucose-6-phosphatase catalytic subunit 2)
- GHITM (growth hormone inducible transmembrane protein)
- GNB5 (G protein subunit beta 5)
- HDAC6 (histone deacetylase 6)
- HLA-DMA (major histocompatibility complex, class II, DM alpha)
- HNF4A (hepatocyte nuclear factor 4 alpha)
- NNT (nicotinamide nucleotide transhydrogenase)
- PTPRF (protein tyrosine phosphatase receptor type F)
- PUM2 (pumilio RNA binding family member 2)
- PVRIG (PVR related immunoglobulin domain containing)
- SH3BP5 (SH3 domain binding protein 5)
- WDR26 (WD repeat domain 26)
- YJU2 (YJU2 splicing factor homolog)
- ZNHIT2 (zinc finger HIT-type containing 2)
- ZSCAN12 (zinc finger and SCAN domain containing 12)
- ZSCAN18 (zinc finger and SCAN domain containing 18)
- ZSCAN2 (zinc finger and SCAN domain containing 2)
